Gene set: LJP006 HS578T 24H-dasatinib-0.04
Species: Homo sapiens
Database: Enrichr library LINCS L1000 Chem Pert
Set type: genes differentially expressed after treatment with a drug or compound
Resource: https://clue.io/

Up-regulated or higher (89):
- SPRY1 (sprouty RTK signaling antagonist 1)
- TCF4 (transcription factor 4)
- ZMIZ1 (zinc finger MIZ-type containing 1)
- RAB29 (RAB29, member RAS oncogene family)
- RAPGEF5 (Rap guanine nucleotide exchange factor 5)
- PDGFRA (platelet derived growth factor receptor alpha)
- H2AC6 (H2A clustered histone 6)
- BTG2 (BTG anti-proliferation factor 2)
- PLIN2 (perilipin 2)
- FAM13A (family with sequence similarity 13 member A)
- SH3YL1 (SH3 and SYLF domain containing 1)
- LAMC2 (laminin subunit gamma 2)
- MAN1A1 (mannosidase alpha class 1A member 1)
- WWOX (WW domain containing oxidoreductase)
- CDKN1C (cyclin dependent kinase inhibitor 1C)
- PLCB1 (phospholipase C beta 1)
- AKR1C3 (aldo-keto reductase family 1 member C3)
- CSF1R (colony stimulating factor 1 receptor)
- SYT1 (synaptotagmin 1)
- SLC5A3 (solute carrier family 5 member 3)
- CCNG2 (cyclin G2)
- SELENOP (selenoprotein P)
- NEU1 (neuraminidase 1)
- MTSS1 (MTSS I-BAR domain containing 1)
- DUSP4 (dual specificity phosphatase 4)
- PLPP3 (phospholipid phosphatase 3)
- IFITM1 (interferon induced transmembrane protein 1)
- PROS1 (protein S)
- LAMP2 (lysosome associated membrane protein 2)
- F13A1 (coagulation factor XIII A chain)
- LPAR6 (lysophosphatidic acid receptor 6)
- CPVL (carboxypeptidase vitellogenic like)
- ANGPTL2 (angiopoietin like 2)
- GRN (granulin precursor)
- LY75 (lymphocyte antigen 75)
- PSD3 (pleckstrin and Sec7 domain containing 3)
- LOC220594
- FOXO4 (forkhead box O4)
- MAF (MAF bZIP transcription factor)
- ZNF423 (zinc finger protein 423)
- CTSK (cathepsin K)
- XIST (X inactive specific transcript)
- CDC25B (cell division cycle 25B)
- CDH11 (cadherin 11)
- SPON2 (spondin 2)
- SATB1 (SATB homeobox 1)
- N4BP2L1 (NEDD4 binding protein 2 like 1)
- RNASE6 (ribonuclease A family member 6)
- ZNF277 (zinc finger protein 277)
- ADAMTS5 (ADAM metallopeptidase with thrombospondin type 1 motif 5)
- BTN3A3 (butyrophilin subfamily 3 member A3)
- HMOX1 (heme oxygenase 1)
- DLK1 (delta like non-canonical Notch ligand 1)
- MAFB (MAF bZIP transcription factor B)
- CDK19 (cyclin dependent kinase 19)
- BAZ2B (bromodomain adjacent to zinc finger domain 2B)
- TFPI (tissue factor pathway inhibitor)
- CST3 (cystatin C)
- SERPINF1 (serpin family F member 1)
- BCL11A (BCL11 transcription factor A)
- NAMPT (nicotinamide phosphoribosyltransferase)
- CD55 (CD55 molecule (Cromer blood group))
- KCNJ2 (potassium inwardly rectifying channel subfamily J member 2)
- CFI (complement factor I)
- TSC22D1 (TSC22 domain family member 1)
- SOX4 (SRY-box transcription factor 4)
- AREG (amphiregulin)
- RNF144A (ring finger protein 144A)
- PCCA (propionyl-CoA carboxylase subunit alpha)
- WASHC4 (WASH complex subunit 4)
- ST3GAL5 (ST3 beta-galactoside alpha-2,3-sialyltransferase 5)
- CHI3L1 (chitinase 3 like 1)
- VPS13C (vacuolar protein sorting 13 homolog C)
- IGFBP2 (insulin like growth factor binding protein 2)
- ANKRD10 (ankyrin repeat domain 10)
- ETV1 (ETS variant transcription factor 1)
- ARL4C (ARF like GTPase 4C)
- SATB2 (SATB homeobox 2)
- TPP1 (tripeptidyl peptidase 1)
- RCBTB2 (RCC1 and BTB domain containing protein 2)
- TMT1A (thiol methyltransferase 1A)
- ALDH3A2 (aldehyde dehydrogenase 3 family member A2)
- CSGALNACT1 (chondroitin sulfate N-acetylgalactosaminyltransferase 1)
- YPEL5 (yippee like 5)
- KLHL24 (kelch like family member 24)
- CTSB (cathepsin B)
- EGR3 (early growth response 3)
- PBXIP1 (PBX homeobox interacting protein 1)
- PRDX2 (peroxiredoxin 2)

Down-regulated or lower (101):
RRM2 EDN1 SLC1A4 CTPS1 MYBL2 CEP55 F3 FEN1 THBS1 PSMC3IP CDC25A MCM10 PRC1 FABP7 STK10 GBP1 CAV1 ZWINT KDM5D ACTG2 MELK CDC6 PBX3 ACTC1 IFRD2
TK1 FOLR1 PRSS23 CDK2 EIF5A PLOD2 CAV2 PTGS1 TUBB GALE TUBB6 PPP1R3C GATM RGS4 EFEMP1 EPHA2 SUV39H1 PLAC8 CCNA2 CDC42 MYCBP STMN1 AURKA RAD51 TMEM47
TACC3 CNN1 FGF2 MYBL1 CDC42EP3 SHCBP1 GADD45A ATP1B1 MARCKS EIF1AY UGCG MCM2 ATP1A2 ATAD2 DKK1 SERPINE1 MCM3 MCM5 DCK DMD KIF20A CD24 TUBB4B NRG1 TRIP13
H2AZ2 SAMD4A DDX3Y SPP1 NSD2 UAP1 LOX LIG1 SORBS1 KRT7 NEFL ARHGAP29 TPM1 AKAP12 GINS2 CLIC4 SLC16A3 DTL UCK2 CRIM1 CCN1 BIRC5 AK4 TUBB3 SERPINB2
DONSON
